Increased drug resistance in TB32047, Gemcitabine 50.0 nM
Mus musculus, BioGRID ORCS

KO of the hit gene results in increased growth in the presence of gemcitabine

Cells: TB32047 (Pancreatic Cancer Cell Line)
Setup: Drug Exposure, 15 Days, Gemcitabine 50.0 nM
Phenotype: response to chemicals
Library: GECKO v2 (CRISPRn, knockout, Cas9)
Format: Pool, positive selection
Genes scored: 22507
Analysis: MaGeCK
Hit criterion: Score.1 (MaGeCK Score) > 0.0 AND Score.2 (p-Value) < 0.05 AND Score.3 (FDR) < 0.05
Study: Yang H (2022), PMID 35804923

Hits (3):
- Dck (deoxycytidine kinase): MaGeCK Score 3.09e-12
- Ccnl1 (cyclin L1): MaGeCK Score 1.79e-08
- Gpi1 (glucose-6-phosphate isomerase 1): MaGeCK Score 1.06e-07
